Gene set: Tadalafil_LS 180
Species: Homo sapiens
Database: Harmonizome dataset Tahoe Therapeutics Tahoe 100M Perturbation Atlas
Description: Tadalafil perturbation in LS 180 cell line (Tahoe Therapeutics)
Set type: drug perturbation
Association: gene-drug perturbation associations by differential expression of gene following drug perturbation
Measurement: gene expression by RNA-seq

Increased expression (100):
ZFAND3 KDM3A RBM39 PGK1 FNDC3B LPP TMSB10 RPL35A ANKRD11 RNF145 RPS12 MED13L RPS2 ONECUT3 RPS19 RPL37A RPS3 MT2A FAM13A EWSR1 CTNNB1 TTC3 WAC PPP2R2A KDM6A
RPS23 RPS8 HNRNPH1 RPL17-C18orf32 RPS29 RPL36 RPL34 KLF5 PNISR S100P MYO5B RPS17 STRN3 DNAJC1 RPL26 MDM2 GARS1 GFPT1 DHX15 LUC7L3 DYRK1A MCTP2 AHNAK FXR1 TM9SF2
NCKAP1 TAF1D LRRC1 ALCAM TFG ITGA2 PUM1 SLC25A36 RPLP2 TNKS RAB1A DNAJC3 B2M TIAL1 EREG TANC1 PPP2R5E GRB10 CNOT1 FOXJ3 RPL38 OGT CCNL1 G3BP1 AREG
RAB21 AFDN SLC7A11 COPA RPL4 ANKRD10 RREB1 OSBPL10 ARGLU1 PARD3 MARCHF6 GREB1L SLC25A3 RAP1B FNDC3A ZSWIM6 WSB1 CCNY PPP6R3 EPS8 GPCPD1 ATP2A2 ACTN4 BTBD9 RPL30

Decreased expression (100):
GAPDH, HSP90B1, SLC12A2, MUC6, PABPC1, FTH1, ATP1B1, HSP90AB1, EZR, HSPD1, KRT18, TXNIP, PHLDA1, LDHA, DSPP, LOC102724023, HMGA1, PTMA, FOS, LOC112694756, PERP, GDF15, EEF2, MED13, RPLP0,
MUC5AC, HSP90AA1, S100A6, GPRC5A, PIGR, MLEC, PTBP3, CD46, EMP1, PDIA3, CALB1, ITGA6, DSTN, KRT19, ANXA1, AGR2, MUC17, HNRNPA1, ERC2, LGALS4, TPM4, JUN, ATP8B1, EPCAM, ITGB4,
HILPDA, BAIAP2L1, DDIT4, FHL2, KLF6, ITPR2, GPHN, CALR, CEACAM5, CD44, EEF1G, POTEF, PFN1, SHROOM3, IQGAP1, P4HA1, SOX9, FBXO32, INSIG1, ACTG1, ZKSCAN1, SERPINB1, CACNB2, RAB11FIP1, DENND4C,
TMBIM6, SCD, CANX, CD55, AKAP9, NT5C3A, BAZ2B, ABLIM1, DSG2, YBX1, BTG1, RIC1, MAGT1, TMEM135, KRT8, CLDN7, NALF1, LGALS3, UBA6, TAGLN2, CYP51A1, PARP4, MTHFD2, NFIA, HMGCS1
